GENES_CORRELATED_WITH_CTNNB1_DEPENDENCY
Homo sapiens, MSigDB 2026.2.Hs, computational perturbation signatures

Genes correlated with the sensitivity to CRISPR knockdown of gene CTNNB1. The procedure to generate this gene set is as follows: we began by generating a CRISPR sensitivity vector using the negative relative cell viability readouts from the DepMap CRISPR screen (release 25Q3, Broad Institute) for gene CTNNB1. We aligned this dependency data with DepMap global mRNA expression data (CCLE mRNA, release 25Q3), retaining only the 1,106 cell lines present in both datasets. The overlapping samples were randomly partitioned into a Training Set (66%) and a Test Set (34%). Using an information-theoretic association metric, we quantified the association between the CRISPR dependency target and the mRNA expression of every gene in the training set. This process ranked genes based on how closely their expression aligned with the specific gene CTNNB1 CRISPR dependency. Subsequently, we performed a gene set optimization procedure. Using varying numbers of the top-ranked genes we constructed candidate gene signatures. We then computed the association of their ssGSEA-derived enrichment scores against the CRISPR target, and identified the gene set size that maximized the association score in the training data. This procedure defined the final genetic perturbation-based gene set for gene CTNNB1. Finally, we validated the gene set against the target in the test set to ensure it exceeded a minimum association threshold (0.20).

Members (70):
SLC35D2, GALE, ZNF703, CLDN2, HKDC1, PCBD1, SPR, AIFM2, DNMBP, NPAS2, SH3TC2, SH3D19, HNF4A, HOXB9, TMT1B, IGFL4, SNORC, STEAP1, SOX9, USP54, TRIM15, FGFRL1, TCF7L2, BMP4, GULP1,
GPAT3, ARSL, CTNNB1, HOXB5, LYZ, CTSE, SULT1C2, RTKN, BAMBI, CDX2, NOSTRIN, PPARG, LMO7, UGDH, GJB1, TSPAN8, FOXA3, HOXB8, PHETA1, RNF128, KCNE3, GLYCTK, CEMIP2, IHH, SPATA12,
SERINC5, DNAJC22, TM4SF1, LGALS3, WFS1, SMAGP, HOXB6, CDH17, ACY1, EPS8L3, SEMA4G, USH1C, TSC22D1, TST, ROCK2, ABHD2, ETV4, SPRED1, ARHGAP12, AXIN2
